MAP2K7 siRNA 48 hrs GSE53668 mcf7:277
Homo sapiens, Enrichr library MCF7 Perturbations from GEO

Study: GSE53668
Set type: genes differentially expressed in MCF7 cells after a perturbation
Resource: http://www.ncbi.nlm.nih.gov/geo/

Up-regulated or higher (341):
RPS8, CRNDE, H2BC12, FTH1P5, PSME2, HIKESHI, CMPK1, UHRF1, ATP5MC3, DKK1, SNRPF, NAP1L1, RPS5, HMGN3, GON7, BLVRB, HDAC1, WWP1, GNG5, UBC, DLD, BEX3, HNRNPC, HLTF, MRPS24,
KGD4, PSMD10, XPOT, PCNA, H2AJ, HMGB2, NUP37, SNRPG, CMC1, ANP32E, EIF4A3, PRR11, SNHG6, H2AC6, PRR13, NDUFA1, CD24, IRX3, RXRA, RPS27A, ATP5F1E, FBL, CA2, UNG, THOC7,
FUNDC1, H2BC12L, COX5A, RMDN1, LGALS1, ZFAS1, HLA-DRB1, SMIM26, SNRPD2, SNHG1, ELOC, PFN1, RAB6A, IARS2, MRPS30, COX7A2L, NHERF1, ITGAE, SEMA4C, EBPL, AMD1, TMEM14C, PSMC2, UBA2, CCNB1,
CENPK, VDAC3, HNRNPA2B1, H2BC5, COX7B, ATP5PO, PSMA2, GCA, APEX1, TBCA, RACGAP1, PARD6B, GATD3, MRPS21, ORC6, RPL36, H4C3, EIF1AX, CABLES2, PCBP1, SF3B6, SRSF1, DCAF6, FTL, POP5,
RAD21, ANP32A, LMNB1, BOLA2, CBX3, EXOSC8, KCTD3, GCSHP5, NDUFB6, PSMC6, ZCRB1, MAGOH, SRP14, NDUFA12, NRAS, NDUFA5, SMIM15, LINC00052, COPS9, B2M, SNHG8, ERH, LINC01003, PFN2, RPL7,
H1-0, ZNF146, RAP2C, NAA50, PSMA6, LRP11, CALM1, HSCB, BCAS2, SNRPE, SNHG19, ARMCX1, IMP3, TST, HSBP1, TBPL1, SNX6, ZNG1F, DARS1, HMGB1, LYSET, ATP6V0E1, DECR1, ABRACL, MSMB,
WDR82, GPX4, GGH, AMZ2P1, COX16, LXN, UBB, ACKR3, LOC100129361, HMMR, TPBG, GGCT, BAMBI, CETN3, SNRPD3, COXFA4, SH3BGRL, C1QBP, IDH1, OTUD6B, RBX1, SGK3, MRPL36, HNRNPUL1, ARMCX6,
TOMM7, AKR1C3, RPS3, COX5B, RPL24, CKS1B, YWHAG, SELENOF, H1-2, SKA2, PRMT6, ATP5F1A, ARLN, ISOC1, ZWINT, ARPC3, SLC44A1, UBE2E3, RPS13, OSTC, CHMP5, ODC1, HMGN2, ACADM, WDR54,
ATP5F1C, SERPINH1, IER3, PPIL1, ANP32B, SPPL2A, NDUFS6, MT-CO3, HMGN1, PTMA, MRPL50, CDT1, NHP2, HINT1, NDUFA8, GTF3C6, ATP5PF, YWHAQ, TRMT112, PIR, PNPT1, SMIM30, LOC728825, SUMO2, PPA2,
SOX2, ASNSD1, EEF1G, CEACAM6, PLK2, RPL39, BOD1, SLC27A6, DCPH1, SPTSSA, HADHB, MGST1, COMMD8, RPL36A, ACOT13, PSMA4, TCEAL1, MAL2, CSE1L, MXI1, PPA1, CISD1, NDUFC1, DBI, GLA,
PRDX3, SOD1, CD63, MT-ATP6, RPL4, COX7C, PSMA7, MRPL33, CIAO2A, ARPC1B, UBA52, RPL8, NME1-NME2, PSMB3, H2AZ1, NT5C3A, TXN, ARRDC3, PDZD11, GSTO1, CLIC1, MRPL3, NAF1, CHAC2, GREB1,
LAMTOR1, PSMG1, RAB13, CHCHD1, EIF4A2, PSMB6, ARL6IP5, RPS25, FNBP1L, EIF3E, USP32P2, MRPS28, PTTG1, COX7A2, RUMY4, SUMO1, H2BC9, ACTL6A, ASF1A, SEC11A, SMNDC1, ATRAID, TOB1, BASP1, MRPL53,
LSM5, PTMAP5, RPS26, RNF11, HSPE1, TMEM167A, CREG1, RPL36AL, SLC38A6, ALDH9A1, SEC61G, TMA7, RPS9, ATP5PD, GLRX5, RPA3, LAP3, NTAQ1, RPL38, ERP29, MT1HL1, ALG8, ARL4A, TMEM14A, TMEM258,
ADI1, PRDX1, TXNDC12, KPNB1, CEP15, NDUFB9, RPL7L1, EEIG2, WAC-AS1, ISCU, MIR1244-3, SURF1, RPS27L, ATP5ME, SUCLA2, PFDN5

Down-regulated or lower (259):
KRT19, NDUFAB1, ADRM1, PFDN2, RPL30, CAPNS1, CEBPB, VBP1, PTGES3, ZNF217, FXYD3, SLC38A2, MGLL, NRCAM, SUCO, MT-ND3, HSP90AA1, S100P, TUBB, PPIC, GPRC5A, PGRMC1, CDIPT, MFSD1, GYG1,
RPL6, RPN2, APLP2, SEC61B, POM121C, CDH1, DSP, JUP, ARFGAP3, ZSWIM6, CHMP2B, S100A16, RPS27, NPTN, SPINT2, ALCAM, TPT1, HSPA5, CSNK2B, EPRS1, MAP3K1, REEP5, EEF1A2, ENOPH1, PTP4A2,
DNAJA1, AGR3, ARF4, GSTM3, KIF5B, PNP, RPL34, SDC4, CYP1B1, GDF15, ATP6AP1, CS, RAB31, IQGAP1, RAP1B, SETP4, HIF1A, PAPSS2, TAGLN2, RPS20, TAX1BP3, MGP, CDKN1A, SMIM14, EIF3G,
DYNLT3, MRPL32, NBPF15, YWHAB, ZNF185, CDC37, NOMO2, DNAJB11, PTDSS1, TMEM135, PPP2CB, TMEM14B, PIM3, MYO1B, HSPB1, TMSB4X, TFRC, ARPC1A, MYOF, TJP1, UGCG, TPR, SERINC5, DYNLT1, LITAF,
TGFBI, CTSH, C1orf122, TNFRSF21, PKM, RPL21, PSMD8, TCEAL3, RPS17, NSA2, GLO1, GNG10, PDCD10, RPL13AP6, CCND1, HSPA1B, S100A10, CLIC4, SLC39A6, RPS2, LUZP6, RNPS1, LOXL1, TMEM123, STARD7,
MAPK6, TUBG1, TANC2, NBPF11, CKAP5, HSP90AB1, CELSR2, DYNC1I2, EIF5A, KLF4, MT-CO1, LASP1, MYD88, SLC25A39, RPL41, COL21A1, C19orf33, GNPNAT1, PRSS23, CAP1, ZDHHC7, CAPZB, HYOU1, EMC6, C19orf53,
ATP6V0D1, TMEM64, TUBA1A, UBL3, SAT1, LSM7, NBPF10, TUBA1C, S100A11, ATP5F1B, TXNDC5, SUPT4H1, TIMP3, ID3, NPM1, MT-ND4, MED10, BRD2, HSPH1, ERRFI1, RAB10, NBPF14, ETF1, CLU, ELF1,
RPP21, MAP1LC3B, SLC1A5, TUBB3, PTTG1IP, TUBA1B, EIF3CL, YIF1A, FDFT1, PGAM1, RAB5A, EEF1B2, DDX21, CDK2AP1, HSPA1A, SERPINA3, MRPL49, ATP6V0C, SYPL1, ISG15, EIF1, DDX47, TNFRSF12A, STAU1, UBE2N,
ATP6V0B, FEN1, MANF, ITGB1, HPCAL1, MT-ND2, RPS12, ANXA2, CD81, DNAJB6, MYC, CLDN7, SEC13, MSMO1, SSR4, ID2, TIGAR, TUFT1, CFL1, ZFAND2A, PALLD, POLE4, DNAJB1, NDUFB3, EEF1A1,
RTN4, MORF4, CALM2, TIPARP, RPL27A, GHITM, ITGAV, MAN1A1, KTN1, STIP1, KRT18, RPL35, UQCR10, EIF3H, AHSA1, TSPAN13, TP53INP1, AMIGO2, PTPRK, ATP6V1F, RPLP0, LONRF2, AMOTL2, SET, POLR2G,
KRT80, ACTG1, ID1, PMEPA1, EIF3I, RPN1, UGDH, AGR2, GDI2
